Brefeldin-A
Homo sapiens, Enrichr library LINCS L1000 Chem Pert Consensus Sigs

Set type: genes differentially expressed after treatment with a drug or compound
Resource: https://maayanlab.cloud/sigcom-lincs/#/Download

Up-regulated or higher (236):
SSR1 CD55 CLINT1 VEGFA LTN1 WDR45 SERP1 DDX18 SLC35B1 CHAC1 ICAM3 GOLGA5 IFT20 P4HB PMM2 SRPRA FAM8A1 FKBP11 C2CD2L CXCL13 GLRX SLC1A4 GOLGB1 PER1 TBL2
TFB2M IRF4 TMED2 BCLAF1 DDIT4 PTGS2 PHGDH SLC30A5 TMEM39A OLFM4 ARL1 POFUT2 POU2AF1 ALDH18A1 DAP SRP54 ACBD3 DXO ARFIP2 GOLGA3 SSR4 EREG TXNL4B UBE2J1 USP36
CTH EDEM1 HDLBP PDXDC1 SEL1L ATF6 S100P LRRC59 CDK2AP2 DNAJC3 TXNIP HERPUD1 MYDGF MAP1LC3B GORASP2 TP53BP1 ZNF451 SEC24D NAT9 SEC61B GNL3 KCNK1 TFG SHMT2 TMEM243
EIF4EBP1 BBOF1 TM9SF2 FNDC3A PGM3 ARCN1 ALG5 TIMM17A USO1 LZTFL1 TRIB3 SEC61A1 YRDC OSBP PYCR1 ARHGEF2 TMEM214 CDK5RAP3 NUCB2 SEC23B MAGED1 SLC7A1 ATF4 FKBP14 ARMCX2
MTHFD2 RIOX2 COPB1 KLHDC2 RABAC1 OSBPL2 AIM2 DPH2 MANF LONP1 TMED7 TMEM208 HYOU1 COPA UFM1 NME7 SLC35A2 UFL1 GTPBP2 SEC24A MOCOS IBTK CALU KDELR3 ARMCX3
MIS12 SEC63 SLC38A1 DHDDS KDELR2 LTF SRP72 COPB2 PER2 TNFRSF17 SEC13 GOLT1B EIF2AK3 NOLC1 CEBPG AKAP9 ELL2 CREB3L2 RAB5A TTC3 MLEC NDEL1 TXNDC15 MZB1 MAGT1
GRAMD2B PSAT1 MTDH TMEM45A MED8 HSP90B1 NUPR1 COPG1 NANS UAP1 SLC7A5 MAGEH1 FTSJ1 SLC33A1 RNMT PJA2 ASNS TRAM1 LMAN1 SEC16A JMJD6 TSPYL2 SRGN YIPF3 DERL2
SLC17A9 LOX TMEM231 CRELD2 GFPT1 DNAJB9 WIPI1 YME1L1 ARF4 TCEA1 DEPTOR IQCK SEC31A CBS HSPA9 CDK7 PDIA3 IFRD1 YIPF5 XBP1 MTMR4 DDX21 NPRL2 RAD9A YTHDC1
ARFGEF2 SEC61G FICD RRP12 DDIT3 ARFGAP3 MPC1 RSL24D1 ASS1 BET1 YTHDF1 SRPRB STT3A HSPA13 SLC39A14 SLC38A2 HSPA5 TENT5C KRT10 CANX FAM114A1 PRRC1 SDF2L1 G0S2 SEC23A
SUCO GOT1 PPIB STC2 YIF1A PDIA4 XPOT MAGEA3 SPARC PCK2 TNFRSF10B

Down-regulated or lower (243):
ABCC1, ABHD2, ACKR3, ACOT7, ADA, ADIRF, ADM, ADRB2, AHNAK, AHNAK2, AKAP12, AKR1B10, AKR1C1, AKR1C2, AKR1C3, ALB, ALDH1A3, ALDH3A1, ALDH3A2, ANPEP, ANXA1, ANXA2, ANXA4, AOC1, APLP2,
ARPC1A, ARPC1B, ATP1B1, ATP2B4, AXL, BAMBI, BAZ1A, BCL3, BEX3, C1QA, C1QB, CAMK1, CAMK2N1, CAPNS1, CARD10, CAV1, CBR3, CCL2, CCND1, CD151, CD1E, CD59, CD9, CD93, CDC25B,
CDKN2C, CEMIP2, CEP68, CLU, CNTNAP2, COL4A5, COL4A6, COLEC12, CPB1, CRYBG1, CSTA, CUX2, CX3CR1, CXCL14, CYB5A, CYP1B1, CYTL1, DBI, DCLK1, DERA, DKK1, DLC1, ECM1, EFEMP1, EFHD2,
ELK3, EMP1, EMP2, ENG, EPB41L4B, EPHA2, EPHX1, F2R, FABP4, FABP5, FLNA, FOSL1, FST, FZD5, G6PD, GADD45B, GALNT11, GATA2, GCLM, GEM, GIMAP6, GJA1, GLCE, GLIPR1, GNS,
GPC1, GPR137B, GPX2, GPX3, GSTA4, GSTM3, HBB, HMGB1, HMOX1, HOMER3, HOXB6, HOXB7, HOXC6, HSP90AA1, HSPA1A, HSPA2, HSPA8, HSPB1, HSPB8, HTATIP2, ID1, ID2, ID3, IFI27, IFI6,
IFIT1, IGF2BP3, IGFBP2, IGFBP4, IGFBP6, IGSF3, INSIG1, ISG15, ITGA5, ITGB5, JADE2, JPT1, JUNB, KANK2, KLF10, KRT19, KRT5, KRT8, KYNU, LBH, LDB2, LEF1, LHFPL6, MAF, MAFB,
MALL, MARCKSL1, MAT2A, MATN2, MDK, MGP, MLLT11, MSMB, MSMO1, MVP, MYH11, NELL2, NET1, NETO2, NFKBIA, NIT2, NPY1R, NQO1, NRCAM, OLFM1, OPN3, P3H2, PBX3, PCOLCE2, PCYOX1,
PDGFA, PIR, PLXNA1, PNMA1, PODXL, PPBP, PRKAR2B, PRKCA, PRSS23, PTGER4, PTHLH, PTN, QDPR, RAB29, RAMP1, RBP1, RGS2, RHOB, RHOC, RIDA, RNF128, RPS6KA1, S100A10, S100A2, SDC4,
SELENOW, SERPINB6, SERPINB9, SESN1, SLC20A1, SLC47A1, SLC7A8, SMAD3, SMAD6, SORD, SOX4, SPRY4, SRPX, STAB1, SYNM, SYNPO, TACSTD2, TGFB1, TGFBR3, THBD, TM4SF1, TM7SF2, TMEM14A, TMEM158, TMEM164,
TMSB15A, TNFRSF1A, TNFRSF1B, TP53I3, TPM1, TRIB2, TRIM14, TSPAN14, TSPAN8, TUBB2A, TUBB2B, TUBB3, TUBB4B, TXN, VCL, WSB2, YWHAQ, ZNF185
